# BRD-A22783572_-666_NPC_24.0_h_10.0_um

Organism: Homo sapiens
Source: Harmonizome dataset LINCS L1000 CMAP Signatures of Differentially Expressed Genes for Small Molecules
Set type: small molecule perturbation
Association: gene-small molecule associations by differential expression of gene following small molecule perturbation
Measurement: gene expression by L1000 assay

Increased expression (127):
- PELI1 (pellino E3 ubiquitin protein ligase 1)
- CHST1 (carbohydrate sulfotransferase 1)
- CD44 (CD44 molecule (IN blood group))
- SQSTM1 (sequestosome 1)
- DDIT4 (DNA damage inducible transcript 4)
- ZYX (zyxin)
- PEA15 (proliferation and apoptosis adaptor protein 15)
- TXNRD1 (thioredoxin reductase 1)
- UPP1 (uridine phosphorylase 1)
- ETS1 (ETS proto-oncogene 1, transcription factor)
- CDK14 (cyclin dependent kinase 14)
- NUPR1 (nuclear protein 1, transcriptional regulator)
- PXDC1 (PX domain containing 1)
- MT1X (metallothionein 1X)
- TNFRSF21 (TNF receptor superfamily member 21)
- LPP (LIM domain containing preferred translocation partner in lipoma)
- RAB32 (RAB32, member RAS oncogene family)
- 1060P11.3
- CAV1 (caveolin 1)
- ASNS (asparagine synthetase (glutamine-hydrolyzing))
- PLEKHB2 (pleckstrin homology domain containing B2)
- MMP1 (matrix metallopeptidase 1)
- PLS3 (plastin 3)
- MAFF (MAF bZIP transcription factor F)
- SERPINE1 (serpin family E member 1)
- MMP7 (matrix metallopeptidase 7)
- SLC34A2 (solute carrier family 34 member 2)
- LHFPL2 (LHFPL tetraspan subfamily member 2)
- TPM4 (tropomyosin 4)
- CD55 (CD55 molecule (Cromer blood group))
- ATP1B1 (ATPase Na+/K+ transporting subunit beta 1)
- MGLL (monoglyceride lipase)
- ANXA1 (annexin A1)
- MCTP1 (multiple C2 and transmembrane domain containing 1)
- GPNMB (glycoprotein nmb)
- ZNF91 (zinc finger protein 91)
- HSPB8 (heat shock protein family B (small) member 8)
- PMAIP1 (phorbol-12-myristate-13-acetate-induced protein 1)
- MTHFD2 (methylenetetrahydrofolate dehydrogenase (NADP+ dependent) 2, methenyltetrahydrofolate cyclohydrolase)
- GRB7 (growth factor receptor bound protein 7)
- TFPI2 (tissue factor pathway inhibitor 2)
- S100A2 (S100 calcium binding protein A2)
- GABRP (gamma-aminobutyric acid type A receptor subunit pi)
- GFPT1 (glutamine--fructose-6-phosphate transaminase 1)
- GLS (glutaminase)
- SLC1A4 (solute carrier family 1 member 4)
- PTPRK (protein tyrosine phosphatase receptor type K)
- AHNAK2 (AHNAK nucleoprotein 2)
- EGFR (epidermal growth factor receptor)
- TM4SF1 (transmembrane 4 L six family member 1)
- GARS1 (glycyl-tRNA synthetase 1)
- UBE2J1 (ubiquitin conjugating enzyme E2 J1)
- CHAC1 (ChaC glutathione specific gamma-glutamylcyclotransferase 1)
- MICALL1 (MICAL like 1)
- IGF1R (insulin like growth factor 1 receptor)
- ITGA5 (integrin subunit alpha 5)
- DUSP1 (dual specificity phosphatase 1)
- LY96 (lymphocyte antigen 96)
- CAV2 (caveolin 2)
- VEGFA (vascular endothelial growth factor A)
- TUBB6 (tubulin beta 6 class V)
- EIF4EBP1 (eukaryotic translation initiation factor 4E binding protein 1)
- ILK (integrin linked kinase)
- DAB2 (DAB adaptor protein 2)
- CRYBG1 (crystallin beta-gamma domain containing 1)
- SPP1 (secreted phosphoprotein 1)
- MYC (MYC proto-oncogene, bHLH transcription factor)
- NAV2 (neuron navigator 2)
- ATF3 (activating transcription factor 3)
- SLC7A5 (solute carrier family 7 member 5)
- GRB10 (growth factor receptor bound protein 10)
- PRKCI (protein kinase C iota)
- SARS1 (seryl-tRNA synthetase 1)
- CEBPB (CCAAT enhancer binding protein beta)
- JAG1 (jagged canonical Notch ligand 1)
- VAT1 (vesicle amine transport 1)
- MAP1B (microtubule associated protein 1B)
- MAN1A1 (mannosidase alpha class 1A member 1)
- STK26 (serine/threonine kinase 26)
- IDS (iduronate 2-sulfatase)
- PXN (paxillin)
- EPAS1 (endothelial PAS domain protein 1)
- GLIPR1 (GLI pathogenesis related 1)
- TAGLN2 (transgelin 2)
- ASS1 (argininosuccinate synthase 1)
- PDGFA (platelet derived growth factor subunit A)
- NIBAN1 (niban apoptosis regulator 1)
- MT1M (metallothionein 1M)
- IDO1 (indoleamine 2,3-dioxygenase 1)
- ADORA2B (adenosine A2b receptor)
- SLC35F2 (solute carrier family 35 member F2)
- TUBB2A (tubulin beta 2A class IIa)
- GATAD1 (GATA zinc finger domain containing 1)
- FOSL1 (FOS like 1, AP-1 transcription factor subunit)
- NEFL (neurofilament light chain)
- GADD45A (growth arrest and DNA damage inducible alpha)
- SLC7A1 (solute carrier family 7 member 1)
- SWAP70 (switching B cell complex subunit SWAP70)
- PHLDA2 (pleckstrin homology like domain family A member 2)
- JUN (Jun proto-oncogene, AP-1 transcription factor subunit)
- CREB3L2 (cAMP responsive element binding protein 3 like 2)
- BHLHE41 (basic helix-loop-helix family member e41)
- SPINT1 (serine peptidase inhibitor, Kunitz type 1)
- CRYAB (crystallin alpha B)
- CASP3 (caspase 3)
- ITGA3 (integrin subunit alpha 3)
- HMOX1 (heme oxygenase 1)
- SAT1 (spermidine/spermine N1-acetyltransferase 1)
- F2RL1 (F2R like trypsin receptor 1)
- SLC7A11 (solute carrier family 7 member 11)
- IQGAP1 (IQ motif containing GTPase activating protein 1)
- RGS3 (regulator of G protein signaling 3)
- SYNJ2 (synaptojanin 2)
- MBP (myelin basic protein)
- CLEC2B (C-type lectin domain family 2 member B)
- FTH1 (ferritin heavy chain 1)
- RGCC (regulator of cell cycle)
- FOLR1 (folate receptor alpha)
- MICAL2 (microtubule associated monooxygenase, calponin and LIM domain containing 2)
- FABP4 (fatty acid binding protein 4)
- AMIGO2 (adhesion molecule with Ig like domain 2)
- WARS1 (tryptophanyl-tRNA synthetase 1)
- STEAP3 (STEAP3 metalloreductase)
- SGK1 (serum/glucocorticoid regulated kinase 1)
- SH3GLB1 (SH3 domain containing GRB2 like, endophilin B1)
- IFRD1 (interferon related developmental regulator 1)
- CSRP1 (cysteine and glycine rich protein 1)

Decreased expression (139):
RBBP4 HNRNPL PTTG1 TESC TOP2A PARP1 GINS1 EDNRB AKAP7 LSM4 IGFBP4 CENPA ITGB5 RRM2 RPA2 BMI1 PTMA UBE2C CDK1 EFEMP1 METRN LIG1 RBP1 SOX11 HMGB3
SMYD3 IGFBP3 B3GNT1 TCN1 SFRP1 CCNF CLIC3 CENPF PCNA MCM2 AMFR LMNB1 PRAME UNG LY6E SDF4 FXYD3 CXCL12 ASCL1 ABAT PNMA8A NME4 CCND2 FANCI GINS2
MCM6 MAN2B1 DHRS2 PXMP2 RER1 BST2 C1S PCLAF PAN2 ADO DLGAP5 ANP32E RPS11 SRSF6 POLE2 IFIT1 TSPAN13 COL4A2 ADD3 RPS4Y1 FZD7 PRIM1 CPS1 NR2F2 TMEM97
CCNA2 ILF3 NREP NR2F1 IMPA2 H1-10 MYCN CHEK2 FLRT3 LEF1 LAMC1 CSE1L CDC25A MYB LAMP5 IFI6 MCM3 AMMECR1 ZWINT C2CD5 PBX1 STMN1 CTSV SLC27A2 PIK3C2B
TFF3 EZH2 GAS1 ELAVL1 ATP5IF1 PIK3R3 KIF20A MRPS16 ALDH1A1 PDZRN3 LTBP3 PRDX2 TYMS SCUBE2 VCAN ASF1B GSTA4 COL4A1 PLCB4 TIMELESS MCM4 VCAM1 DTL EPHA3 GOLGA8A
CDC7 COL3A1 ETV1 TIMP3 S100P LUM KIF15 PTCH1 TSPAN3 SMAD6 MARCKSL1 ELOVL6 SRSF5 DZIP3
